Organism: Mus musculus
Source: Enrichr library Gene Perturbations from GEO
Set type: genes differentially expressed after knockdown, knockout, mutation or overexpression of the named gene
Resource: http://www.ncbi.nlm.nih.gov/geo/

Up-regulated or higher (365):
Csnk1g2, Pygm, Rps5, Smad4, Dbp, Npepl1, Dnajc21, Uqcc2, Cdc123, Sgta, Cd24a, Gstm1, Gpc1, Tmem37, P4hb, Egln1, Rpl5, Sap30l, Myh4, Tuba8, Mat2a, Gadd45g, Pam16, Dcaf11, Dusp10,
Rps12, Gaa, Usp2, Rassf1, Eef1a2, Susd6, Mlec, Cyp27a1, Rpl31-ps12, Rcsd1, Myf6, Mmp2, Egln2, Hectd1, Phpt1, Cyp2e1, Atp6v1g1, Gm12191, Ank1, Saraf, Rpl26, Vcp, Ptp4a2, Rpl4, Pabpc4,
Rpl35, Tmod1, Golm1, Ubr3, Casq1, Rpl36al, Rpl36a, Pbxip1, H2-Aa, Capns1, LOC630855, Ivns1abp, Mid1ip1, Fth1, Gm6402, Hspb8, Map2k3, Pam, Cd99, St3gal6, Tmcc2, Acyp2, Rpl22l1, Odc1, Nfic, Gabarap,
Jph1, Cfd, Eef1b2, Tppp3, Pfkm, E2f6, Cst3, Tcp1, Rpl36, Mbnl1, Rpl18, Rps18-ps6, Slc25a25, Strn3, Cwc15, Rps16-ps2, Ctdsp1, Pacs2, Nek9, Myom1, Actb, Rps18, Hhatl, Fos, Rere,
Jph2, Macrod1, Rpl17-ps9, Rpl21, Rps26, Myo18a, Rpl38, Rpl22, Rpl14, Srebf1, Nrap, Ptov1, Rbm3, Amd1, Ccn2, Trp53inp2, Cnbp, Rps8, Gm10709, Rbfox1, Gmpr, Rps27rt, Ppm1b, Eif4g1, Inpp5a,
Inmt, Pdcl3, Rps15a, Slc4a3, Eef1a1, Ywhae, Nfe2l1, Rps23, Rpl27a, Adipoq, Dnajb5, Fgfr1, Rpl37rt, Me1, Paip2b, Eif1, Phkb, Tmod4, Sgcg, Cdv3, C3, Btg2, Cdk2ap1, Ddit4l, Ppic,
Sar1b, Rpl23, Polr2m, Eef2, Rpl17-ps10, Rpl8, Rpsa, Igfbp5, Ppp1r14c, Ddit4, Prxl2b, Ube2s, Rps7, Dnase1l1, Cd74, Mylk2, Rps6-ps4, Fau, Rplp2, Ubc, Tle5, Gm8225, Sqstm1, Tmbim6, Amfr,
Nfix, Rpl23a, Btbd1, Stat5b, Rps27a, Psmb6, Rpl41, Tcap, Swi5, Rps3, Thap12, Rtn4, Ube2b, Rack1, Cdkn1c, Calr, Gsn, Cyb5r1, Hsp90ab1, Rplp0, Rpl31-ps17, Ctdnep1, Pnrc1, Gpam, Ube2g1,
Eif5a, Fermt2, Tnni2, Rpl39, Cct5, Aamdc, Mapkapk2, Tpm2, Zbtb47, Hspa5, Rpl6, Tsc22d3, Ca3, Rps2, Psmc3, LOC100044627, Eif3f, Oaz1-ps, Trdn, Serpinb6a, Mgp, Rps28, Smyd2, Pebp1, Rpl7a,
Kdelr1, Hspd1, Trim54, Bex1, Hipk3, Pdcd5, Snx17, Gm10335, Asph, Smoc2, Dpt, Lbx1, Klf2, Carm1, Aldoa, Scd1, Park7, Cdc34, Cebpb, Rpl28, H1f0, Bin1, GM19558, Syngr2, Rps29,
Tcea3, Pmp22, Mt2, Marchf6, Asnsd1, Hspb2, Fxyd1, Rtl8a, Rtn2, Gm12508, Rps11, Anp32b, Clasp1, Ndrg2, Kcmf1, Wnk1, Cacng1, Tnnt3, Lgals1, LOC100503055, Rps10, Vps72, Atp1a2, Kif3c, Psmc5,
Rpl37a, Art1, Rpl10, Set, Ybx3, Des, Snhg6, Eef1g, Snrpb, Psmd2, H2-Eb1, Cmya5, Rheb, Neat1, Rpl35a, Usp47, Apoe, Rpl13, Rpl19, Rps4x, Ypel3, Ak1, Pdlim3, Mapk12, Rps3a1,
Gm10269, Slc37a4, Ehbp1l1, Lsp1, Ubap2, Hdgf, Rpl24, Rps17, Sypl2, Rps21, Map1lc3a, Tmem109, Mef2c, Rps14, Cib2, Fitm1, Pink1, Gm16409, Ero1a, Acta1, Rps15, Pvalb, Anapc5, Akt2, Rpl13a,
Gpt2, Stard7, Ddrgk1, Map7d1, Dynll2, Rpl11, Morf4l2, Rplp1, Drap1, Plac9, Eif3e, Art3, Sgca, Ccdc6, Spop, Rpl10a, Zfp703, Rpl3, Pdk2, Cmbl, Polr2l, Nek7, Eif4g3, Naca, Fxr2,
Pcca, Oaz1, Actn3, Ndufa2, Rpp25l, Ryr1, Hspb3, Map4, Gm5805, Arl3, Ttn, Myom2, Csde1, Ube2e1

Down-regulated or lower (235):
Cox7a2, Eno3, Ptp4a3, Cbfb, Atp5me, Eif4ebp1, Sdha, Actc1, LOC100505088, Kmt2d, RAB1, Sra1, Uqcr10, Thap4, Rgs5, Mdh2, Gapdh, Pgam2, Mylpf, Tnnc2, Vdac3, Atp2a1, Spns2, Cab39, Ckmt2,
Mrpl42, Gm10221, Atp5po, Cbr2, Mknk2, Itgb1bp2, Atp1b1, Snrnp27, Lmcd1, Chchd2l2, Oxt, Fabp3, Ndufv3, Pgk1, Idh3g, Slc25a4, Gpx3, Dlat, Gm16374, Atp5mf, Phyh, Prg4, Atp5pf, Ndufa11, Tmem140,
Ndufs1, Cs, Atp5f1e, Atp5pb, Ankrd1, Ctsd, Uqcrq, Cited2, Ugp2, Immt, Gabarapl1, Etfa, Tacc2, Mybph, Idh3a, Aco2, Hk2, Tpi1, Atp5mc3, Ckm, Rasd2, Hba-a2, Mb, Pptc7, Atp5f1c,
Xirp1, Ly6a, Fbxo32, Pfn2, Ldha, Ndufa9, Pla2g7, Mdh1, Acadvl, Aqp1, Cox5a, Oser1, Tnni1, Ndufs8, Mup7, Coxfa4, Lpin1, Ndufb9, Cpt1b, Vegfb, Fdx1, Retreg1, Gstp1, Cdkal1, Fh1,
Psmd8, Hadhb, Alas1, Ank, Cyc1, Sucla2, Selenop, Csrp3, Rab1b, Ppia, Ppp1r15a, Lmod2, Pgm2, Cox6c, Hbb-b1, Coq8a, Ubb-ps, Myl2, Stk25, Ca14, Tnnc1, Ankrd2, Txnip, Nme2, Uqcrc1,
Bag3, Acsl1, Ndufv2, Psmb2, Gng5, Got2, Uqcrc2, Slc25a3, Rab7, Idh2, Got1, Gpcpd1, C1qbp, Cox5b, Ndufa8, Ndufb8, Ndufa10, Ech1, Cfl2, Chchd10, Lpl, Gm4076, Mrps16, Uqcrfs1, Phlda3,
Cox6b1, Ndufc2, Fhl1, Fbp2, Cox8b, Ndufa1, Rgcc, Ndufv1, Ly6c1, Lamp1, Actn2, Cd36, Gm12481, Cox4i1, Myh1, Bnip3, Lce1i, Atp5mc1, Timm10, Ndufc1, Pkm, Serpine2, Atp5f1d, Uqcrh, Oxct1,
Plin4, Chchd2, Acadm, Myl3, Acot13, Slc16a3, Acadl, Hadh, Hspb1, Ndufs7, Coq9, Tma7, Tnfrsf12a, Gyg1, Mpc1, Myl1, Ucp3, Sod2, Hspb7, Ubl7, S100a1, Dcn, Hax1, Etfb, Ramp1,
Etfdh, Atp5pd, Atp5mj, Snrpn, Myoz1, Timm23, Cycs, Col6a3, Sdhb, Atp5f1a, Nos1, Uqcrb, Cryab, Laptm4a, Ndufb5, Atp5f1b, Ldhb, Myoz2, Rab5if, Ldb3, Nampt, Adh1, Smox, Pttg1, Cox6a2,
Slc25a11, Chac1, Asb11, Pdha1, Slc40a1, Cox7a1, Apbb3, Sdhd, Tecr, Eci1

Gene set: Prkag3 KO mouse GSE4063 sample 190
Study: GSE4063
